# MK-801

Organism: Homo sapiens
Source: Enrichr library LINCS L1000 Chem Pert Consensus Sigs
Set type: genes differentially expressed after treatment with a drug or compound
Resource: https://maayanlab.cloud/sigcom-lincs/#/Download

Up-regulated or higher (246):
TLE4, UBA1, CORO1C, ESR1, TMEM41B, CLDN10, WDR45, TLR4, DUSP5, ACP5, QPCT, SOWAHC, GPC3, GOLM1, FDFT1, HMG20B, AGL, CADM1, ITGBL1, MAN2A1, RBM47, MAPK13, CTDSPL, WASHC4, SERPINA1,
FOLR1, NOP10, MT1F, FGFR1, SC5D, SCG5, PSAT1, RGS1, PAK1, PPARG, FTL, TECPR2, UCHL1, PPM1A, PLAAT3, SFTPB, FBXW4, GPX7, SCGB2A2, RAI14, WDR7, IMPA2, AKR1C2, EFR3A, MED13L,
ASAP1, TGFA, SQLE, SUSD4, HOOK2, BAZ2B, CD36, MGAM, SCD, TSPAN7, DENND5A, SLC16A1, HERPUD1, NFE2, ENPP4, SCNN1A, DCLK1, ATRX, SOS2, JAM3, PRDX2, CLPX, EGFL6, EPB41L4B, WNK1,
MOSPD1, SLC16A6, ZFAND5, GHR, TACC1, ATP10A, ALB, FABP4, WIPI1, SEL1L, FRY, FKBP11, SLCO4A1, ANPEP, CDH1, PLXNC1, AZGP1, OSBPL8, SLC30A1, IL6ST, DNAJA3, ST6GALNAC2, ANKRD12, RAF1, RNH1,
MX1, GLA, DNAJB6, CHI3L1, PIM2, MAGED2, JADE3, TGFBR3, NEO1, NCF2, REC8, SCARB2, AKR1C3, BCAT1, GAL, IL1RN, ST14, ATP9A, MT1M, FBXO21, KLK6, KLHDC2, CUL4B, PDZK1, LDOC1,
AKR1C1, SIRT3, IFIT3, SCGB1D2, DDIT4, SFTPA2, MS4A3, TBL1X, SIRT1, NEK7, DEPTOR, WNT5B, RCOR1, ACSL1, NAV3, SRPX, NID1, MT1G, RETREG2, LTF, BHLHE41, CYTIP, RBP1, SMAD4, IGFBP5,
TUBA4A, CDA, TF, SNX7, GAS6, KRT14, BCL11A, ZMYM2, RNF13, SCUBE2, JCHAIN, PLIN2, SMC1A, PDE4A, KCNE4, USP9X, FTH1, ACAT2, NSDHL, CPB1, ARMCX3, SLC2A1, NFKBIB, KCNS3, CYP2E1,
G0S2, RASA1, FABP5, RBBP8, SLC7A11, APOH, COLEC12, CHST15, LEPR, ZNF281, FEZ1, FBP1, AVPI1, DLK1, MTDH, TTC39A, STX3, NFATC3, SOSTDC1, MXI1, FAXDC2, COX7B, SMAD7, CITED1, CEACAM1,
TMEM140, STC2, SETBP1, SHC1, TUBB6, JMJD1C, NTS, UBE2E1, PGD, MAGEB2, CA2, VBP1, GNAS, HBD, CDC20, AGTR1, PCK1, IL6R, MAPK1IP1L, NPTX2, SLC38A2, MAOB, ASNS, GCLM, IRS2,
JCAD, SLC7A1, MT1E, ST6GAL1, TALDO1, PUF60, TBPL1, IPO13, TLK1, ST6GALNAC5, RGCC, PCP4, ADIPOQ, PINK1, DDX21, SMARCA1, CDK17, CREBBP, ADIPOR1, VPS37C, FLNB

Down-regulated or lower (246):
ACOT9 ACSF2 ACTL6A ADA ADSL AGRN ALDH1A3 ANXA4 ARHGAP29 B9D1 BIN1 BPHL BTN3A3 C1QA C1QB C3 C7 CASP1 CAST CCN1 CCNB1 CD163 CD2 CD84 CDC25B
CDC45 CDK5RAP3 CFH CFI CHEK2 CHGB CHN1 CIB1 CLCA1 COCH CP CRELD2 CSF1R CST3 CX3CR1 CXCL1 CXCL14 CYP26B1 DDT DDX3Y DEFA5 DHRS3 DIO2 DKK1 DLD
DNAJB1 DNAL4 DNPH1 DPEP1 DRC9 EBNA1BP2 EFCAB14 EFEMP1 EFHC1 EIF1AY EIF3D EIF3E EIF3G EIF6 ENC1 ENGASE ENPEP EPHA3 EPHA4 F2R F3 FBLN5 FCGBP FLRT3 FOSB
FOXC1 GALNT11 GATA6 GBP1 GCH1 GGT5 GLDC GLUL GMDS GNA15 GNAI1 GNG11 GPD1L GPRC5A GPX3 GSDMB GSTT1 GTPBP8 GUCY1A1 HLA-DQA1 HMGCS1 HSPA8 HSPB1 IGF1 IL18
IL7R IQCK ISLR JAG1 KDM5D KIF23 KIT KLK2 KMO KRT81 LAMB1 LCN2 LCP1 LGALS9 LHFPL6 LSM5 LTBP1 MAFB MAN2B1 MARCKSL1 MATN2 MECOM MGP MKKS MLF1
MMP1 MMP12 MMP3 MMP9 MNS1 MPDZ MRPL40 MXRA5 NCK1 NCKAP1L NDRG1 NDUFB5 NELL2 NME7 NOTCH3 NPDC1 NPY NRN1 NSA2 NUCKS1 PALLD PBXIP1 PCDH17 PCDH9 PDLIM2
PEX11A PFKL PI3 PIGP PIN1 PLS3 PLTP PLXDC1 PLXNA1 PLXNB2 PMCH PNMA2 POGLUT2 PPP1R7 PRAME PRELP PTCD3 PTGER4 PTPRCAP RANBP1 RARRES1 RBKS REG1A REG3A RGS20
RGS5 RIN2 RIPK4 RNASE1 RNF167 RPL36 RPS4Y1 RRP7A RUNX1 RUVBL1 S100A10 S100A2 S100A7 S100A8 S100A9 SCAND1 SCG2 SCML1 SDC4 SDF2L1 SDHAF3 SERPINB2 SERPINB3 SET SHCBP1
SIRAL2 SLC25A24 SLC75A1 SLPI SMARCD2 SPA17 SPAG16 SPRY2 SRSF6 STAB1 STUB1 STX1A SULT1C2 SYBU TAGLN2 TFPI2 TFPT TGFB2 TIMM9 TMEM106B TMEM106C TMEM14A TMEM176A TMEM176B TMEM260
TNFAIP2 TNFRSF10B TNFRSF25 TOMM34 TOR1A TOX TPCN1 TPMT TRAPPC6A TRIOBP TSPAN3 TSPAN4 UCP2 UNC119B UQCR10 VPS45 VWF WASHC3 WASL WFDC2 WWTR1
